# CPC014 PC3 24H-BRD-K14880289-10.0

Organism: Homo sapiens
Source: Enrichr library LINCS L1000 Chem Pert
Set type: genes differentially expressed after treatment with a drug or compound
Resource: https://clue.io/

Up-regulated or higher (42):
- ACSF2 (acyl-CoA synthetase family member 2)
- ADCYAP1 (adenylate cyclase activating polypeptide 1)
- ADH5 (alcohol dehydrogenase 5 (class III), chi polypeptide)
- AK2 (adenylate kinase 2)
- AP1S1 (adaptor related protein complex 1 subunit sigma 1)
- APOE (apolipoprotein E)
- ATP5F1D (ATP synthase F1 subunit delta)
- ATXN10 (ataxin 10)
- BNC2 (basonuclin zinc finger protein 2)
- CDC14A (cell division cycle 14A)
- CDC40 (cell division cycle 40)
- CEP76 (centrosomal protein 76)
- CFH (complement factor H)
- CLCNKB (chloride voltage-gated channel Kb)
- COLGALT2 (collagen beta(1-O)galactosyltransferase 2)
- CPD (carboxypeptidase D)
- DNAJC6 (DnaJ heat shock protein family (Hsp40) member C6)
- DTNA (dystrobrevin alpha)
- DUSP6 (dual specificity phosphatase 6)
- ESR1 (estrogen receptor 1)
- GPRASP3 (G protein-coupled receptor associated sorting protein family member 3)
- HAVCR1 (hepatitis A virus cellular receptor 1)
- HTR5A (5-hydroxytryptamine receptor 5A)
- IDUA (alpha-L-iduronidase)
- IGHM (immunoglobulin heavy constant mu)
- IGLV6-57 (immunoglobulin lambda variable 6-57)
- IL27RA (interleukin 27 receptor subunit alpha)
- JPT2 (Jupiter microtubule associated homolog 2)
- LEPR (leptin receptor)
- NEU2 (neuraminidase 2)
- NFATC3 (nuclear factor of activated T cells 3)
- NKAPD1 (NKAP domain containing 1)
- NPHP4 (nephrocystin 4)
- NR0B1 (nuclear receptor subfamily 0 group B member 1)
- NR0B2 (nuclear receptor subfamily 0 group B member 2)
- NRXN2 (neurexin 2)
- PRY (PTPN13 like Y-linked)
- PTGDR (prostaglandin D2 receptor)
- SYNRG (synergin gamma)
- SYTL2 (synaptotagmin like 2)
- TCP11L1 (t-complex 11 like 1)
- TXNRD1 (thioredoxin reductase 1)

Down-regulated or lower (28):
ADAM17, APOC1, ATG3, C2CD2, CACNB1, CALML5, CAPRIN1, CCL18, CD86, CENPC, CENPE, CHD7, CHD8, CNIH1, DHRS2, DNAJC4, DOCK6, ESRRA, FBXW4P1, FTSJ1, HCG4B, LINC00652, OXCT1, PHGDH, PUM2,
SKP1, STAT5B, TRIM2
